# GPR107 knockdown 96h PC3

Organism: Homo sapiens
Source: Enrichr library L1000 Kinase and GPCR Perturbations
Set type: genes differentially expressed after knockdown, knockout, mutation or overexpression of the named gene
Resource: https://clue.io/

Up-regulated or higher (300):
ABCC6, ABHD6, ACOT11, ACR, ACSS3, ACTR5, ACVR1B, ADAM30, ADGRD2, ADM2, ADRB3, AFF2, AGFG2, AGGF1, AHR, ALOX15, AMH, AMZ2, ANGEL1, APOBEC1, AQP6, ARHGEF4, ASIC2, ASS1, ATP5MG,
ATP9A, AVIL, AVP, B3GALT4, BAG5, BCL2, BIN3, BRME1, BTN3A1, BTNL3, C11orf71, CADM4, CADPS2, CALCB, CALY, CAPN9, CAT, CBX8, CCDC181, CCDC33, CCDC69, CCIN, CCN2, CCT6A, CENPO,
CHPT1, CHRNA6, CIC, CLCN6, CLCN7, COPE, CORO1A, COX6B1, CPLANE2, CPNE3, CRHR2, CROT, CRX, CRYBB1, CRYBB2P1, CTIF, CTSD, DCAF4, DDX28, DEAF1, DEDD, DENND6B, DHRS1, DIO3, DKFZP434A062,
DLG2, DMWD, DNAAF8, DNAH7, DNAI7, DNALI1, DRC11, DSC1, DYM, DYNLT1, ENOX2, EPO, ERCC2, ETV2, EXT2, FABP2, FAM149B1, FAM163A, FAM215A, FCER2, FGF7, FMO2, FOLR2, FOS, FOSL2,
FSHB, GAGE1, GAS1, GBX1, GID8, GLI2, GNB5, GNL3LP1, GPD1, GRIA3, GRID2, GRM1, GRPEL1, GUCY2D, H2AP, H2BC13, HAND2, HCFC1, HDAC11, HDLBP, HEATR3, HEXA-AS1, HIPK2, HOXD11, HTR3B,
IBA57, IFT27, IGF1R, IGHA1, IL12A, IL12RB2, IL23A, IL2RA, INPPL1, ITIH4, IVD, KCNQ1, KCNQ2, KDM7A, KHNYN, KIAA0319, KIF17, KIN, KIR2DS1, KLHL36, KLK1, KRT36, LCT, LINC00260, LINC00652,
LINC02249, LINC03124, LOC100287590, LYPD1, MAP1LC3C, MAP2K5, MAP3K13, MAST1, MAST2, MBNL3, MCCC1, MECP2, MED20, MEFV, MEGF6, MIA2, MICU1, MMP1, MMP24, MOCOS, MOGAT2, MOSPD1, MPC2, MPI, MPIG6B,
MUC6, MYL9, MYO15A, MYO15B, MYO16, MZT2B, NAALAD2, NCOR2, NEK9, NEURL1, NIPAL2, NPFFR1, NR4A1, NUDCD3, NXPH3, OLFML1, OPRD1, OR11A1, OR2J2, OR7E156P, PABPC1, PARK7, PCDH8, PCGF1, PDIA2,
PDX1, PHGDH, PICK1, PIDD1, PIERCE1, PIK3R2, PITPNM1, PLA2G10, PLA2G4C, PPARD, PPCDC, PPIEL, PPP6R2, PRAMEF10, PRKCE, PRLH, PRPSAP2, PRR14, PRR14L, PRRG2, PRY, PSD, PSG7, RAB40AL, RABEP2,
RANBP10, RANBP9, RARG, RBBP7, RBMS2, REEP2, RERE, RGS14, RLBP1, RMC1, RNF138, RNF8, RPL7, S100A8, SAP18, SDHB, SERPINA3, SH3BP5, SIGLEC6, SIRT1, SIRT5, SLC20A2, SLC2A5, SLC35A1, SLC9A3,
SLC9A5, SLIT1, SNX16, SPACA9, SPINK4, SRSF5, SSX3, ST14, ST20, ST8SIA2, STAT2, TACR1, TAS2R1, TBC1D2B, TEF, TFIP11, THBS3, THNSL2, TIAM2, TJP3, TMEM50A, TMSB4Y, TMT1A, TNPO3, TRAPPC9,
TRBC2, TRIM15, TRIM23, TRIP11, TSGA10, TTTY14, TTTY2, UBR2, UBXN2B, UNC93A, USP7, VAV3, VPS13C, VPS13D, WDR19, WNT6, XCR1, ZC3H11A, ZFHX2, ZFY, ZNF287, ZNF629, ZNF688, ZNF76, ZNF771

Down-regulated or lower (300):
NRTN, SLC22A17, HSPA5, RRP9, SACM1L, CBX3, SIDT1, PMS2P1, TNP2, PDCD11, GBX2, RNF31, LAMA2, BUB1, HTN1, USP1, ELAC2, NAA15, NPPC, RAD51, TCEA1, ARHGEF15, MYEF2, EYA3, HJURP,
LOC100294145, DRD3, PIEZO1, SLC17A1, RBMXL2, CNN2, ZBED1, CDKL1, FAM20B, HPS6, GRM8, TBXAS1, FIRRM, TJP1, DLGAP5, RUVBL1, RASA3, PCDHA5, QSER1, SNHG3, MPPED1, EXOG, SIM1, ABCC4, ILK,
HTR7P1, FGF23, TSSK2, CNKSR2, CDC25C, BMP3, DCAF17, COL4A1, NRL, SLIT3, POLR3F, TCP1, GPATCH2, RANBP17, ZNF385D, B4GALT7, KCNJ14, IL19, GABRA3, MRPS31, CSNK1G3, CD180, MRPS33, UBE3C, RNF38,
DNAJC3, IL4, UFSP2, RNF32, SEMG2, MAP2K1, RBM15, SLC25A42, KIAA0040, LOC100130331, TM2D1, PAK1IP1, INSR, RALB, RPA1, SLC66A3, TNFSF18, SKA1, MPHOSPH9, PDSS2, ROM1, MYRF, TRDMT1, TEAD4, HTR4,
NCR2, VPS54, LOC100507630, EMC1, USP10, CPSF4, HS3ST3B1, SLC4A7, THUMPD2, TIMM9, NPEPL1, KMT2D, NOS1AP, OAZ3, MLL4, SLC22A11, CDK4, GYPE, HERC1, DNASE2B, TDRD1, SMG6, STIL, CAMKK2, PKD2L1,
HMGXB4, CCNB1, GABRG3, QRSL1, SKIC8, CHD9, MYT1, SETD4, TOP2A, LRRC3, SLC25A36, TRAP1, ID2B, DCLRE1B, ASMT, GGA2, ZP2, TTTY15, UBR5, F5, ADAM3A, CHRNG, INSIG1, JPT2, RASSF8,
H2AZ2, AGTPBP1, IRAK3, NELFA, PSPH, RCAN3, KLHL1, NUP160, CTCF, PPM1B, CYP2R1, AFF3, ZNF639, ITGB1, SLC7A2, ZNF764, AQR, RMI1, TBX5, ARR3, DMC1, CENPN, CEMP1, MON2, INPP5B,
ATP5IF1, NPY6RP, CD40LG, AKR1B1, RRP12, LPAL2, PRPF38B, SCN2A, TRIM46, CYP2A7P1, SPATA1, ARID3A, SMCHD1, SNTG2, SPAG11A, TMEFF1, RBM42, THPO, ROS1, SPATA31C2, GLRA1, PFKFB2, WDHD1, PLXDC1, ATXN3L,
SBF1, LBX1, OCA2, ZNF174, MYH15, JMJD7, SLC16A8, FUBP1, DOT1L, CLCNKB, EEF2KMT, DSCC1, ANAPC13, PKD2L2, OR1F1, KCNA5, DNAH17, ZNF207, CYP4A22, ZNF557, CCDC134, PCDHB1, TIMM17A, TAS2R8, NAA16,
ABCB8, PHLDA3, DZIP3, SMG7-AS1, GYS1, FAM120C, POMT2, FGF5, DOCK9, OR52A1, S100PBP, EEF1E1, BACE1, OSTF1, H2AJ, CLN3, PPIL2, PPP6C, STK25, CYP4A11, NEK2, CNBP, KCNC3, CHMP1A, RBFOX1,
SPAG7, SHCBP1, TEDC2, ZNF749, PATJ, PUF60, KLF12, AP3B1, METTL13, LOC100287483, TRPC7, NXPH4, TBR1, GSTP1, H2AC4, JAK3, YIPF1, NRF1, MRPS18C, RASA1, PSMD10, RAP1B, ALDH3B2, TNIP2, FMO6P,
PDHA2, AURKC, POSTN, FGF8, MKI67, ZNF79, GDNF, PTH1R, IFNG, TAS2R7, CD4, G3BP2, PURG, ASB1, ZIC4, BANP, MAFK, MAPKAPK5, GAPDHS, SLC13A4, CST8, TBL1Y, PIP5K1C, GABRQ, NEUROD2
